# Loperamide (hydrochloride)_SW1417

Organism: Homo sapiens
Source: Harmonizome dataset Tahoe Therapeutics Tahoe 100M Perturbation Atlas
Set type: drug perturbation
Association: gene-drug perturbation associations by differential expression of gene following drug perturbation
Measurement: gene expression by RNA-seq

Loperamide (hydrochloride) perturbation in SW1417 cell line (Tahoe Therapeutics)

Increased expression (100):
FTL, PTMA, RPS6, RPL35A, HSP90B1, PPDPF, RPL12, RPLP1, HSP90AB1, PSMA7, GAPDH, RPL23, RPS19, GOLGA4, KRT18, RPL37A, EIF1, RPL18, HSP90AA1, PGK1, RPS3, B2M, RPLP2, RPS25, RPLP0,
RPS13, RPS21, FTH1, GSTP1, RPL19, CALM2, HSPD1, RPS8, LDHA, RPL27A, RPL31, PDIA3, ERO1A, RPS14, RPL36, LOC102724023, S100A6, RPS5, ESYT2, RPS12, RPL17-C18orf32, TPT1, TMSB4X, RPL32, RPL36A,
P4HA1, NPM1, RPS17, TMSB10, RACK1, RPL10A, RPL7A, RPL37, RPS27, KRT19, CBX3, RPL26, TOP2A, RPL11, RPL35, RPL8, RSL24D1, S100A9, RPS11, RPL28, ATP5F1E, RNF145, NUCKS1, HMGB2, EIF5B,
RPS16, IFITM3, DDIT4, MTDH, YWHAB, DSTN, BHLHE40, RPL39, KIF5B, CST3, MLEC, RPL21, ZC3H15, TTC3, RPL34, RPL7, RPL15, CALM1, SERF2, UBE2C, RPS29, ANP32B, KPNB1, BZW1, PA2G4

Decreased expression (100):
- PTPRN2 (protein tyrosine phosphatase receptor type N2)
- DCBLD2 (discoidin, CUB and LCCL domain containing 2)
- BCL2L1 (BCL2 like 1)
- VCL (vinculin)
- UBC (ubiquitin C)
- ACTN4 (actinin alpha 4)
- AHNAK (AHNAK nucleoprotein)
- KRT8 (keratin 8)
- IMMP2L (inner mitochondrial membrane peptidase subunit 2)
- IFRD1 (interferon related developmental regulator 1)
- ABTB2 (ankyrin repeat and BTB domain containing 2)
- NFAT5 (nuclear factor of activated T cells 5)
- SMURF2 (SMAD specific E3 ubiquitin protein ligase 2)
- VMP1 (vacuole membrane protein 1)
- SDK1 (sidekick cell adhesion molecule 1)
- NCEH1 (neutral cholesterol ester hydrolase 1)
- MAML2 (mastermind like transcriptional coactivator 2)
- AGAP1 (ArfGAP with GTPase domain, ankyrin repeat and PH domain 1)
- NEBL (nebulette)
- OSBPL10 (oxysterol binding protein like 10)
- FAT1 (FAT atypical cadherin 1)
- CDC42BPA (CDC42 binding protein kinase alpha)
- ROCK2 (Rho associated coiled-coil containing protein kinase 2)
- CTNND1 (catenin delta 1)
- CEMIP (cell migration inducing hyaluronidase 1)
- CTNNA1 (catenin alpha 1)
- CTNNB1 (catenin beta 1)
- SAMD4A (sterile alpha motif domain containing 4A)
- HUWE1 (HECT, UBA and WWE domain containing E3 ubiquitin protein ligase 1)
- FLNA (filamin A)
- MED13L (mediator complex subunit 13L)
- RALY (RALY heterogeneous nuclear ribonucleoprotein)
- SLC2A1 (solute carrier family 2 member 1)
- NKD1 (NKD inhibitor of Wnt signaling pathway 1)
- YAP1 (Yes1 associated transcriptional regulator)
- PPP6R3 (protein phosphatase 6 regulatory subunit 3)
- PLEC (plectin)
- ANKRD11 (ankyrin repeat domain 11)
- EXOC4 (exocyst complex component 4)
- ZBTB20 (zinc finger and BTB domain containing 20)
- RUNX1 (RUNX family transcription factor 1)
- USP34 (ubiquitin specific peptidase 34)
- TNFRSF21 (TNF receptor superfamily member 21)
- RAB7A (RAB7A, member RAS oncogene family)
- JMJD1C (jumonji domain containing 1C)
- STT3B (STT3 oligosaccharyltransferase complex catalytic subunit B)
- SLC20A2 (solute carrier family 20 member 2)
- EPS8 (EGFR pathway substrate 8, signaling adaptor)
- SLC12A2 (solute carrier family 12 member 2)
- PCBP2 (poly(rC) binding protein 2)
- GMDS (GDP-mannose 4,6-dehydratase)
- ZSWIM6 (zinc finger SWIM-type containing 6)
- MGAT5 (alpha-1,6-mannosylglycoprotein 6-beta-N-acetylglucosaminyltransferase)
- ZNFX1 (zinc finger NFX1-type containing 1)
- DOCK4 (dedicator of cytokinesis 4)
- ETV6 (ETS variant transcription factor 6)
- CTNNA2 (catenin alpha 2)
- LPP (LIM domain containing preferred translocation partner in lipoma)
- TOP1 (DNA topoisomerase I)
- UBE2H (ubiquitin conjugating enzyme E2 H)
- APP (amyloid beta precursor protein)
- PICALM (phosphatidylinositol binding clathrin assembly protein)
- SNTB1 (syntrophin beta 1)
- ARHGAP26 (Rho GTPase activating protein 26)
- ASAP1 (ArfGAP with SH3 domain, ankyrin repeat and PH domain 1)
- RCOR1 (REST corepressor 1)
- FNDC3B (fibronectin type III domain containing 3B)
- TGFA (transforming growth factor alpha)
- GPHN (gephyrin)
- POLR2A (RNA polymerase II subunit A)
- CADPS (calcium dependent secretion activator)
- PATJ (PATJ crumbs cell polarity complex component)
- FRMD5 (FERM domain containing 5)
- ARHGAP32 (Rho GTPase activating protein 32)
- RBM39 (RNA binding motif protein 39)
- ANKHD1 (ankyrin repeat and KH domain containing 1)
- PCSK5 (proprotein convertase subtilisin/kexin type 5)
- FAM3C (FAM3 metabolism regulating signaling molecule C)
- INTS6 (integrator complex subunit 6)
- MYH9 (myosin heavy chain 9)
- GLS2 (glutaminase 2)
- PCLO (piccolo presynaptic cytomatrix protein)
- SHB (SH2 domain containing adaptor protein B)
- PRELID2 (PRELI domain containing 2)
- MYO1E (myosin IE)
- ARID1B (AT-rich interaction domain 1B)
- STAT1 (signal transducer and activator of transcription 1)
- GPRC5A (G protein-coupled receptor class C group 5 member A)
- RNF213 (ring finger protein 213)
- MYO5B (myosin VB)
- CPEB4 (cytoplasmic polyadenylation element binding protein 4)
- NCOA3 (nuclear receptor coactivator 3)
- HNRNPA2B1 (heterogeneous nuclear ribonucleoprotein A2/B1)
- PTPRK (protein tyrosine phosphatase receptor type K)
- LIMS1 (LIM zinc finger domain containing 1)
- SMYD3 (SET and MYND domain containing 3)
- UBAP2 (ubiquitin associated protein 2)
- EZR (ezrin)
- MAPK8 (mitogen-activated protein kinase 8)
- PMEPA1 (prostate transmembrane protein, androgen induced 1)
